Organism: Homo sapiens
Source: Harmonizome dataset Tahoe Therapeutics Tahoe 100M Perturbation Atlas
Set type: drug perturbation
Association: gene-drug perturbation associations by differential expression of gene following drug perturbation
Measurement: gene expression by RNA-seq

Increased expression (100):
AKAP12 PM20D1 TM4SF1 GRAMD1B TXNRD1 PDE4D HSP90AB1 SLC38A2 HSP90AA1 FTH1 CRIM1 RTN4 HSPA8 PDLIM5 ERBIN DYNC1H1 ERRFI1 VMP1 SEMA3C LANCL1 KTN1 PABPC1 POTEF ARHGEF12 PPP3CA
BNIP3L UBASH3B EEF1A1 RICTOR TPM3 FGB GLS2 NR4A2 STAT3 RFWD3 XRCC5 WDR43 ITGB1 BIRC3 RBM25 IGF2BP3 ADAM17 NCEH1 JMJD1C RASAL2 PRKDC ETS1 MAP3K20 PDE8A TFPI2
MKI67 BIRC6 RPL3 RASSF8 APLP2 AP1G1 DNAJC5 PDIA6 PLS3 TRIO COG5 USP34 DDAH1 CHD1 ADGRG6 FAF1 ELL2 EIF3A CNOT1 RB1CC1 BMP6 TASOR2 COPA ATAD2 PICALM
HNRNPA2B1 TOP2A EDIL3 KLF6 HIVEP2 CENPF FMNL2 MGAT5 EIF5B RCOR1 RBM39 ECT2 PCNX1 MBNL1 MNAT1 AKAP13 CFDP1 TOP1 SPIRE1 NUP58 UBE3A STRN3 ZFAND3 NUP153 SNAPC1

Decreased expression (100):
HSPA5 IGF2 TMSB10 THSD4 IER3 VIM ERO1A CAVIN1 PITPNC1 ROBO2 PTMA S100A10 TPT1 MKLN1 GAPDH LMNA RPS21 S100A6 FOSB COXFA4L3 PYGL BHLHE40 ACTG1 KCNMA1 SHANK2
ANXA2 HMGA2 BASP1 IGFBP3 IGFBP4 EGFR NEGR1 SERPINE2 RPL35A RPL23 RPS25 BICC1 MSRB3 EHBP1 ARHGAP26 BABAM2 RPS8 GNB1 RNF213 CALM1 HLA-B CSGALNACT1 TNS3 LRRC23 EIF4A3
HNRNPC PGK1 RIOK3 RPLP1 SLC25A37 AHNAK STC1 ANGPTL4 PRRC1 AKR1B1 EYA2 RPS29 UBB NDRG1 FTL RPS11 SRGN ZMYND8 SP100 CDK13 COTL1 SERF2 WNT2B KMT2E MTHFD2L
DDIT4 GNAS INTS6 APBB2 OSBPL9 MT2A COL4A5 RAB7A MARCKS NAALADL2 ZBTB20 ABCC3 HLA-E ARHGEF28 RPL37A RPL38 SQSTM1 DCAF5 RPS6 TRA2A B2M FSCN1 SLC25A5 MYO1E CCDC7

Gene list: L-Eflornithine (monohydrochloride)_NCI-H2030
L-Eflornithine (monohydrochloride) perturbation in NCI-H2030 cell line (Tahoe Therapeutics)
